# Telomerase-Expressing Distributed Hepatocyte Repopulate GSE104415 1

Organism: Mus musculus
Source: Enrichr library RNAseq Automatic GEO Signatures Mouse
Set type: genes differentially expressed between conditions of a GEO RNA-seq study

Up-regulated or higher (249):
Diaph2, Eml4, Brwd3, Srp54a, Usp32, Asah2, Prr14l, Ceacam1, Man2a1, Ddx42, Usf3, Mia2, Itprid2, Ltn1, Supt16, Fam120a, Sema4g, Itih5, Zfp652, Pkn2, Spag9, Cobll1, Ddx21, Rab11fip1, Ibtk,
Secisbp2l, Epc2, Abcb11, Rbm6, Pdzd8, Tjp1, Ccdc186, Iqgap2, Usp8, Aff4, Trim33, Itsn2, Ankrd17, Atad2b, Pds5a, Ddx6, U2surp, Dennd4c, Tnks, Dnajc21, Lrba, Rapgef6, Eif3a, Zyg11b, Tasor,
Rnf6, Rb1cc1, Vcpip1, Lrp6, Fchsd2, Dbt, Setd2, Senp6, Wnk1, Vps13c, Ascc3, Zfp445, Akap11, Map4k5, Usp47, Ppp4r3b, Ddi2, Dennd5b, Rc3h1, Mia3, Gm17131, Mtus1, Pik3ca, Mga, Mgam, Ly75,
Usp25, Hectd1, Cul3, Mme, Trip4, Slc4a4, Larp4b, Cpd, Thrb, Gapvd1, Dicer1, Nup153, Parp14, Wdr43, Ubr3, Baz1b, Skic3, Lmo7, Rabep1, Tpp2, Ubr2, Iigp1c, Psd3, Ash1l, Vps13b,
Zfp644, Insr, Usp33, Tead1, Atf6, Erbin, Il6st, Lars1, Rictor, Ccpg1, Pbrm1, Top1, Kat6a, Onecut1, Myo6, Abca1, Setx, Bltp3b, Otud4, Xrn1, Fus, Aftph, Hnrnpu, Daam1, Iws1,
Dnajc13, Sos2, Top2b, Cmah, Met, Hipk3, Cebpz, F5, Ubr1, Sos1, Lcor, Ifih1, Ptprg, Nrip1, Fndc3a, Rad21, Shtn1, Lyst, Fgd6, Rbbp8, Ptpn12, Trip12, Sfpq, Trappc8, Kdm5a,
Rbm27, Zfc3h1, Cfh, Gprin3, Ptprb, Hc, Chd8, Kidins220, Mfsd6, Sec63, Cd2ap, Cnot4, Tmem131, Arap2, Smarca5, Smc1a, Prox1, Rdx, Glg1, Parg, Sp3, Arhgef12, Slmap, Bms1, Ptprd,
B3galt1, Tax1bp1, Opa1, Klf12, Sf3b1, Ralgapa2, Nucleolin, Asxl2, Sox6, Taok1, Eif2ak2, Qser1, Mtss1, Lats1, Wapl, Ubxn7, Slk, Birc6, Kif1b, Eprs1, Itga1, N4bp2, Huwe1, Togaram1, Tut7,
Nf1, Scaf11, Zfp638, Dock4, Mdn1, Sh3d19, Ranbp2, Dsg2, Gbp7, Atrn, Fcho2, Epas1, Wrn, Golim4, Taf15, Kdr, Hnrnpul2, Cpeb4, Mpdz, Arfgef1, Zhx1, AI314180, Magi3, Ubr5, Rev3l,
Rasal2, Ireb2, Ppip5k2, Nbr1, Ipo8, Usp24, Hook3, Dennd4a, Apob, Zcchc2, Agl, Tut4, Tlk1, Ftsj3, Med13, Btaf1, Usp1, Cnot1, Cltc, Larp4, Sfmbt1, Tasor2, Srbd1

Down-regulated or lower (250):
Fmc1, Fis1, Rack1, Tmem258, Chchd2, Sf3b6, Galk1, Rps7, C8g, Sf3b5, Uqcr10, Fdx2, Tmem238, Rpl39, Rps13-ps2, Atp6-ps, Pycr3, Hilpda, Alg5, Hint2, Rpl27a, Psmb6, Metrn, Eif3i, Rps15,
Ndufb5, Rps16, BC089597, Arf5, Rps12-ps3, Rps2, Gm10177, Rplp0, Rpl37a, Ap2s1, Gm8203, Timm17b, Gstt1, Rps23-ps1, Cox7a2, Cdc26, Hsd17b8, Tm7sf2, Rpl22, Arln, Ndufa3, Tomm22, Gm10275, Timm22, Pet100,
Tspan4, Blvrb, Mrpl20, Mien1, BC031181, Rps19, Ppia, Ndufa7, Osgep, Mettl26, Tusc2, Rps15a, Nt5c, Ndufa11, Polr2g, Cox4i1, Rpl35a, Guk1, Uqcr11, Psmb3, Rpl18, Dph3, Nsmce1, Polr2h, Chmp1a,
Ndufaf8, Gm7536, Mrpl53, Rps25, Tm2d2, Myl6, Gpx4, Mvb12a, Gm5617, Immp2l, Nme2, Insc, Isca2, Ndufa2, Ndufa13, Ndufb4c, Gm4332, Cib1, Ssr2, Mrps16, Tmbim4, Ndufb2, Prrg2, Rps10, Tmem147,
Nhp2, Aurkaip1, Ndufb7, Tm2d3, Romo1, Dctpp1, Mrps14, Rpl15, Rps27l, Erh, Psmg1, Churc1, Rps9, Fahd2a, Ndufc1, Rps3, Pigyl, Mrps24, Rps16-ps2, Abhd16a, Pemt, Taf10, Tsen34, Nudt8, Ndufa12,
Rpl36, Rps27, Atraid, Rps21, Psmd13, Dtymk, Gcat, Elof1, Fbxw9, 1110065P20Rik, Antkmt, Mrpl23-ps1, Rps28, Rps7-ps3, Atp6v0e, Gm10221, Sec13, Psmb4, Rpl27-ps3, Atp5po, Snrpd2, Prdx5, Gm12338, Ndufb4, Rpl32,
Cst3, Mrpl54, Uqcrh, Rpl34, Ndufb6, Mgst3, Rps18, Hsd17b10, Mrpl14, Gm9843, Uqcrq, Pex39, Rps5, Nudt14, Plekhj1, Apoc4, Sdhaf1, Dpm3, Ndufb8, Rps23, Bbln, Dhrs7b, Ndufs6, Psmb5, Rpl38,
Nme3, Diablo, Psmb1, Rps17, Med11, Vkorc1, Ndufb11, Rpl37, Rpl41, Gm10123, Cyb561d2, Mtch1, Gm15427, Trappc6a, Pfdn5, Rpl37rt, Pop5, Gm12481, Timm10b, Commd5, Smim7, Prdx2, Smim12, Pgls, Tmem208,
Atox1, Atp6v1f, Timm8b, Rps14, Iah1, Mrpl52, Rpl15-ps3, Rps20, Timm13, Lamtor4, Tspo, Selenow, Lage3, Scand1, Rpl10, Bola1, Atp5f1e, Coa3, Fyb1, Tomm7, Sod1, Tmem256, Mettl23, Glrx, Bola2,
Fau, Cox14, Naxe, Rabac1, Mrpl11, Rnaseh2c, Cox8a, Tmem205, Rplp1, Rpsa, Apoc2l, Cops9, Brk1, Ndufb9, Bola3, GM20390, Tmem219, Spp2, Saysd1, Grcc10, Rpl27, Tmem160, Avpi1, Srp14, Etfb

Study: GSE104415
